Gene set: BE-68-LK29_0.01uM
Species: Homo sapiens
Database: Harmonizome dataset NIBR DRUG-seq U2OS MoA Box Gene Expression Profiles
Description: Dose=0.01uM, Valproic Acid, GABAergic Transmission Enhancers;Histone Deacetylase 1 (HDAC1) Inhibitors targeting ABAT, ACADSB, HDAC1, SCN1A, HDAC9 (Novartis, 3121)
Link: https://pubchem.ncbi.nlm.nih.gov/compound/3121
Set type: drug perturbation
Association: gene-drug perturbation associations by differential expression of gene following drug perturbation
Measurement: gene expression by RNA-seq

Increased expression (4):
- PPDPF (pancreatic progenitor cell differentiation and proliferation factor)
- KRT78 (keratin 78)
- ALPG (alkaline phosphatase, germ cell)
- GAPDH (glyceraldehyde-3-phosphate dehydrogenase)

Decreased expression (2):
- IBA57 (iron-sulfur cluster assembly factor IBA57)
- MSI2 (musashi RNA binding protein 2)
